Organism: Homo sapiens
Source: Enrichr library LINCS L1000 Chem Pert Consensus Sigs
Set type: genes differentially expressed after treatment with a drug or compound
Resource: https://maayanlab.cloud/sigcom-lincs/#/Download

Up-regulated or higher (242):
ABAT, ABCC3, ACAN, ACTL6A, ADGRB3, AHNAK2, ALDH2, ALOX5, ANKRD11, AOC1, ARMCX1, ARMCX6, ATMIN, ATP5PB, ATP6V0D1, BBX, BCAM, BEX4, BICC1, BIRC3, BPHL, BRD4, CACNA1D, CANT1, CAP2,
CAPN6, CAVIN3, CBX4, CCNB2, CCND2, CD200, CD4, CD7, CDC20, CDC45, CDH16, CEMIP, CHAC1, CHODL, CLEC10A, CLEC7A, CLGN, CLTC, COL2A1, COL9A2, COMP, CP, CPM, CPT1A, CREBL2,
CRYL1, CTSK, CUEDC1, CX3CL1, CX3CR1, CXCL12, CYP17A1, CYTL1, DCX, DECR2, DENND3, DLD, DNAJB6, DPEP1, DPYSL4, EDNRA, EFNB2, EIF5A, ELOVL5, EPYC, EVI2A, F5, FBN2, FGF1, FGL2,
FILIP1L, FMOD, FRMD4B, FXYD2, G0S2, GDF3, GEM, GJA1, GLDC, GLI2, GNA15, GPM6B, GPX7, GUCY1A1, GULP1, GYG1, HLA-DMB, HLA-DPA1, HLA-DPB1, HMGA1, HNMT, HSD11B2, HSPA2, HSPA6, ID4,
IDH2, IGFBP5, IGHMBP2, IGLL1, IKZF1, IL17RB, IL1R1, IL2RG, IL6R, INHBA, INSIG1, IRF8, ISLR, ITM2B, KIF1A, KLHL21, LAMC2, LDLRAD4, LGALS2, LGR5, LPAR1, LRIG1, LRRC8D, LSP1, LTB,
LXN, LYRM4, LYZ, MDK, MEOX2, MIA, MICU2, MINK1, MMD, MME, MOXD1, MUC13, MYH10, MYRF, NARF, NEDD9, NFKB2, NMB, NOX4, NPIPB3, NT5E, NTS, NXN, PAMR1, PBLD,
PCSK1N, PDGFRA, PDZRN3, PEG10, PIGK, PIK3IP1, PLA2G4A, PLAU, PLBD1, PLEKHO1, PLPPR4, PNKP, PPM1H, PRKCA, PRKD1, PRR13, PSMG2, PTGDS, PTGER3, PTGIS, PTPRCAP, PXDC1, RAB40B, RAP1GAP2, RAP2A,
RBP4, RNASET2, RNF167, RNF5, ROBO1, RTN1, S1PR4, SAMD4A, SCG5, SCRG1, SEC11A, SELE, SEPHS2, SERPINB6, SERPINB9, SFRP1, SGCE, SGPL1, SH3BGRL, SHB, SLC12A2, SLC12A7, SLC22A3, SLC25A11, SLC35E3,
SLC7A7, SMAD1, SMAD6, SORBS3, SOX9, SPATA20, SRGN, TCEAL2, TCF21, TCIRG1, TCTN1, TERF1, TFPI2, TGFBI, THAP11, THBS1, THSD7A, TIMM9, TIMP4, TM4SF4, TMEM63A, TMT1A, TNFRSF11B, TOX3, TPP1,
TRPS1, TSPAN12, TSPOAP1, TSPYL5, TUBB2B, TXNDC9, UCHL1, UCHL3, UCP2, UMOD, USP22, VCAM1, WBP2, WWP2, YIF1A, ZNF331, ZNF91

Down-regulated or lower (247):
SCARB2, HMGCS2, C4BPA, CD163, SLCO2A1, SLC34A2, MSL2, DENND2D, KRT13, MS4A1, CD99, TDO2, SENP6, IGF2BP3, HDC, HPGD, UNG, MT2A, MS4A12, QDPR, MCTP1, HACD3, IFIT3, AKR1B1, ANOS1,
RBM15B, MYL2, SPTBN1, ACTA1, MRPS30, DKK2, NFATC3, ITPR1, PHACTR4, CRYBG1, CAV1, MTCL1, PRNP, HSD17B4, IRS2, VWF, PBX1, MEF2C, TNNC1, PBX3, DDX3Y, SLPI, SCGB2A2, RCN1, APLP2,
XK, CAST, SLC16A1, TXNL4B, GLUL, SLC2A10, HHEX, TPD52, SLC26A3, MAP7, HOPX, HEATR1, SLC39A8, CNR1, PCSK6, WNT5A, KDM3B, KDM5D, AHCYL2, NPC2, ATF3, ADARB1, MICAL2, PRKAR2B, PRDX1,
PLAAT4, SCGB2A1, CLDN8, SPR, SKP2, KIF20A, MAGEB2, AQP8, BIK, MEIS1, SFTPA2, SEL1L3, MYL1, ACYP1, DNMBP, LMO3, CLCA4, CDC25B, PDP1, PIP, BEX1, PALLD, DLX2, TPSAB1, MAOA,
PARP2, HPSE, TPBG, S100A10, HIPK3, TENT5A, ARL4A, TNFSF10, SAT1, TPST2, PLAC8, RPS6KA2, ADH1C, MAP3K5, FAM3C, GABBR2, PTP4A1, G6PD, MYOT, FSD1, PLK2, ITGAE, SNX10, HSD17B6, KLF4,
CHST1, CA4, ITPRID2, SLC7A11, MBOAT7, SPARCL1, TLR4, CALCRL, CAPN2, PDK4, SLC39A6, TGFA, MX2, AHNAK, FABP7, MLPH, DRAM1, ANXA1, CYP1A1, FEM1C, SMPDL3A, CCL5, CLDND1, RHOBTB3, SLC1A3,
SGK1, NAMPT, ACSL1, FTH1, TNIK, MAP4K4, CTSE, DPYSL3, ALDH18A1, LMO2, IFI16, IFI44L, ID1, PKIA, IFI44, BAZ1B, GPRC5A, SYT1, AKR1C3, TTN, MAGEA6, GABRE, DMD, SUPV3L1, LGALS1,
ISG15, OAS2, ALDH1A1, GPM6A, YWHAH, SLC1A4, GCLM, KRT19, ATP8A1, RHOB, SLC75A1, EIF1AY, AKR1C1, EPHA3, CAPG, PPP4R3A, EIF4G3, IFIT1, GLUD2, DHRS2, SPINK2, CITED2, DST, MTERF3, SORBS2,
CYB561, MYB, DHRS9, RETSAT, IVNS1ABP, IL13RA2, TFF3, FXYD3, FUCA1, YBX3, GAD1, P2RX5, SORD, S100P, PERP, RAPGEF2, SFTPB, RTN3, KTN1, CTNNA1, CLIP3, TPSB2, HERC5, RNASE1, PMP22,
MYOF, TLK2, SSH1, HLA-B, TAL1, DSTN, MAGEA3, CPA3, FMO3, DLG5, TNNT1, GSN, CD36, CYP4B1, GASK1B, CDK5RAP2, NKX2-1, NTRK2, TTLL12, GDE1, GPNMB, CAV2

Gene list: SA-1920683
